CCDC77
Homo sapiens, Harmonizome dataset LINCS L1000 CMAP CRISPR Knockout Consensus Signatures

coiled-coil domain containing 77.  (NCBI Entrez Gene Database, 84318)

Link: https://ncbi.nlm.nih.gov/gene/84318
Set type: gene perturbation
Association: gene-gene associations by differential expression of gene A following perturbation of gene B
Measurement: gene expression by L1000 assay

Increased expression (248):
MAP7, CXCL14, HOXC6, DACH1, CTBP2, FASN, SPRED2, LDOC1, RAPSN, RGS5, NOTCH2, PRKCZ, HOXC10, ESR1, MAP3K5, DEGS1, CGA, ZDHHC11, NAV2, FARP1, EIF3B, CACNA2D2, PLXNB2, IRX5, XPO7,
KANK2, CYP2B6, CIT, FBXW12, INPP5A, HMGB3, POLD2, ETS2, MMP3, GPSM2, TLR4, RNPS1, ACADVL, PHACTR2, GRIA2, SKIC2, NOTCH2NLA, CCNF, COMP, CPB1, TXLNA, FOXM1, ZNF160, BCAT2, SELENOP,
RAB8A, MPRIP, CDCA4, STEAP4, DNAJC12, TACC2, COL4A3, NFASC, TRIM28, ABCA2, INTS1, RPS4Y1, SHMT1, TOX3, ELAC2, RET, SLC29A1, CPE, FAAH, RAP1GAP2, HSPB8, LRIG1, CYFIP2, RABEP2, AGTR1,
DHCR24, AUTS2, AKAP8, VANGL1, CSK, CBX5, NECTIN2, ZBTB18, SNRNP70, DNAJA3, TFF1, TPSAB1, PLXNB1, TM7SF2, DCLK1, FIS1, AKR1B1, LY6E, PXDN, ACTN4, ATP8B1, MYO1D, MTCL1, TFF3, SRRT,
LONP2, LMNB2, ARID1A, CTSK, MAZ, HNRNPA2B1, SLC27A2, FGFR3, NR2F6, IMPA2, ENPP2, PBX3, KANK1, SPOCK1, PTBP1, BCLAF1, HNRNPR, CD36, ADGRE2, HNRNPA3, HAUS2, ARHGAP29, MEOX1, TSPAN12, LSM5,
TNC, CCL19, PTPN13, ELK3, DNM1, ZBTB20, NSD2, SLC4A2, APLP2, NBPF10, MOK, VARS1, GTSE1, TBL1X, TNK2, RBPMS, HIP1, DDX39A, ESRP2, PLCB3, CDR2L, IPO9, WDTC1, HDGF, SNRNP200,
QPCT, SCUBE2, ENPP1, PCSK1, PRR11, ADCY9, LGR4, PNN, ZBED1, SMC1A, DVL1, ELN, PILRB, FADS1, MYH11, TBCD, NUMA1, CPS1, RASA4, CD81, PCDH9, FBLN2, OLFM1, TUBGCP3, SNRPA,
DHCR7, SMTN, HYOU1, ACSL1, NAPA, DKFZP586I1420, ZMIZ1, DDX11, MGRN1, MCM7, SLC44A4, UGT2B15, SORL1, FANCL, JUND, DSC1, TSPYL5, KCND3, KHDRBS3, ASF1B, CRLF1, EEF1A2, SCGN, COL10A1, IGF1,
DSG1, KCNE4, YKT6, EXPH5, PIEZO1, TTC39A, ATG4B, FEN1, CALD1, CCP110, LSS, TROAP, PRRC2A, TNS3, HADHA, AKR7A2, TUBB4B, AURKB, TPPP3, TGFBI, TRAF5, P4HTM, ZWINT, SFTPA2, REEP1,
RMND5B, DCAF15, ABHD2, FAM193A, CBFA2T3, ESPL1, PRKCSH, CNNM3, ABCB6, NUP210, LAMP5, ADGRF5, NUDC, UBA1, PKD1, RETREG1, KLK5, NSMF, PNKP, SPG7, CTBP1, ILF3, NCOR2

Decreased expression (249):
LTF, TNFSF10, DKK1, CXCL8, ANXA1, SLPI, HERPUD1, GABRP, ATF3, MAGEA3, H2AC6, DNAJB9, CLEC2B, AK4, BAMBI, S100A9, FCGBP, RGCC, FXYD3, ASS1, UCHL1, REEP5, CD69, EIF5, KYNU,
DDIT3, LY96, GPRC5A, FABP5, LPAR6, TSPAN8, AKR1B10, EVI2A, CCL20, RASGRP1, S100A7, S100A8, CYP4B1, CSTA, CHAC1, CD59, CD48, CLDN10, ATP6V1D, ANXA2P2, KRT19, KRT13, ADM, H1-2, CSRP3,
ID3, SERPINB9, RGS10, HPGD, MT1G, SLC16A1, PLBD1, GYPC, ABCG2, MECOM, KRT15, GLRX, SERPINB2, COCH, S100P, ME2, SAT1, CD3D, KRT81, MT1X, CAV1, MAL, TACSTD2, CYP1B1, CNN3,
GPM6B, IFI27, RELB, KLRB1, FGG, CFI, TPST2, CYP1A1, LGALS13, C1orf54, CHI3L2, MT1F, EGR2, DHRS9, CA12, DHRS2, TM4SF1, LMO2, CTTN, ACTA2, RGS4, ETHE1, CCL5, FABP4, PI3,
H2BC5, SLC35G2, F2RL1, POU2AF1, GCNT3, GPX2, LCP1, FEZ1, APOBEC3G, NDUFB5, SH3GLB1, SSR3, PITX3, COL5A2, ADORA2B, FZD6, MT2A, ENTPD1, HEY1, EMP1, CD52, AFP, KRT5, TRIB2, ALOX5AP,
TFRC, FOXG1, ITM2A, ASNS, MT1H, HOMER1, BIRC3, FABP7, MXI1, TIMM22, CAMK2N1, RAB8B, CRIPT, DHRS3, MYO1C, GPR65, MAFF, ISG20, MDK, VEGFA, BCL2A1, MT1M, MUC5AC, CEACAM1, PTGER4,
LXN, CD83, PNMA2, MUC5B, SLC2A1, EFEMP1, NUDT4, IQGAP2, NIBAN1, FDX1, MRPL19, TFPI, SLC2A3, AOC1, AKR1C3, SLC4A4, MYBPC1, DRC9, MAGEA12, PLCB1, PODXL, ZNF277, ALDH1A1, AKAP12, GPRC5B,
PRAME, ITK, ALOX5, HSPA6, NXT2, GZMA, BTG3, CD200, DLK1, ARMCX3, POSTN, ITGA6, EYA2, CD53, GMFG, OPTN, MMP7, TOX, HSD11B2, PRKCQ, ADPRM, NRBF2, VSNL1, JCHAIN, CLDN8,
LBH, DOK5, BCAT1, LHFPL2, NCOA4, RRAS2, FTH1, TMEM59, PHLDA1, KMO, IL1RN, EGFL6, GALNT12, FOXO1, XCL1, CNTN1, S100B, ATP6V1H, MAT2B, IFRD1, CARMIL1, FGB, CCL4, TFDP2, PPP1R15A,
HBEGF, STXBP6, ERP44, GBP2, VTI1B, RGS20, MT1HL1, G0S2, S100A10, COMMD10, GIMAP6, HK2, PLAUR, F3, INHBB, ATP5F1C, BLVRB, NAMPT, COMMD3, GOLT1B, NEU1, CLCA4, BTG2, GTF2B
